# BRD-K42191735_buparlisib_BT20_24_h_3.33_um

Organism: Homo sapiens
Source: Harmonizome dataset LINCS L1000 CMAP Signatures of Differentially Expressed Genes for Small Molecules
Set type: small molecule perturbation
Association: gene-small molecule associations by differential expression of gene following small molecule perturbation
Measurement: gene expression by L1000 assay

Increased expression (85):
- PTGS1 (prostaglandin-endoperoxide synthase 1)
- RB1CC1 (RB1 inducible coiled-coil 1)
- CEMIP (cell migration inducing hyaluronidase 1)
- SRGN (serglycin)
- PLIN2 (perilipin 2)
- CHI3L1 (chitinase 3 like 1)
- H1-2 (H1.2 linker histone, cluster member)
- GCC2 (GRIP and coiled-coil domain containing 2)
- IL6ST (interleukin 6 cytokine family signal transducer)
- LGALS8 (galectin 8)
- MT1G (metallothionein 1G)
- SGK1 (serum/glucocorticoid regulated kinase 1)
- 1060P11.3
- HSD17B11 (hydroxysteroid 17-beta dehydrogenase 11)
- MT1F (metallothionein 1F)
- AZGP1 (alpha-2-glycoprotein 1, zinc-binding)
- OSBPL8 (oxysterol binding protein like 8)
- CST1 (cystatin SN)
- KLF9 (KLF transcription factor 9)
- PIK3IP1 (phosphoinositide-3-kinase interacting protein 1)
- RAB31 (RAB31, member RAS oncogene family)
- H2AC6 (H2A clustered histone 6)
- GRB7 (growth factor receptor bound protein 7)
- CYTH1 (cytohesin 1)
- GBP2 (guanylate binding protein 2)
- CDKN1B (cyclin dependent kinase inhibitor 1B)
- IFITM1 (interferon induced transmembrane protein 1)
- PTPRC (protein tyrosine phosphatase receptor type C)
- ERBB3 (erb-b2 receptor tyrosine kinase 3)
- BCL6 (BCL6 transcription repressor)
- PLEKHA5 (pleckstrin homology domain containing A5)
- MAFF (MAF bZIP transcription factor F)
- MT1HL1 (metallothionein 1H like 1)
- JADE2 (jade family PHD finger 2)
- RGS5 (regulator of G protein signaling 5)
- TNIP1 (TNFAIP3 interacting protein 1)
- AKAP13 (A-kinase anchoring protein 13)
- SDCBP (syndecan binding protein)
- APOE (apolipoprotein E)
- KLHL24 (kelch like family member 24)
- SAT1 (spermidine/spermine N1-acetyltransferase 1)
- SOX4 (SRY-box transcription factor 4)
- MT1X (metallothionein 1X)
- LEF1 (lymphoid enhancer binding factor 1)
- HBP1 (HMG-box transcription factor 1)
- BRD8 (bromodomain containing 8)
- JUP (junction plakoglobin)
- TMT1A (thiol methyltransferase 1A)
- ADD3 (adducin 3)
- TFAP2C (transcription factor AP-2 gamma)
- MXI1 (MAX interactor 1, dimerization protein)
- NBR1 (NBR1 autophagy cargo receptor)
- H2BC5 (H2B clustered histone 5)
- KIF13B (kinesin family member 13B)
- YPEL5 (yippee like 5)
- GPM6B (glycoprotein M6B)
- CXCL8 (C-X-C motif chemokine ligand 8)
- MT1H (metallothionein 1H)
- H2BC8 (H2B clustered histone 8)
- IFI16 (interferon gamma inducible protein 16)
- HMOX1 (heme oxygenase 1)
- TNFSF10 (TNF superfamily member 10)
- RTN2 (reticulon 2)
- VAMP1 (vesicle associated membrane protein 1)
- SORL1 (sortilin related receptor 1)
- NTS (neurotensin)
- CD55 (CD55 molecule (Cromer blood group))
- BTG1 (BTG anti-proliferation factor 1)
- GABARAPL1 (GABA type A receptor associated protein like 1)
- NEAT1 (nuclear paraspeckle assembly transcript 1)
- CDK19 (cyclin dependent kinase 19)
- CFLAR (CASP8 and FADD like apoptosis regulator)
- SPON2 (spondin 2)
- PERP (p53 apoptosis effector related to PMP22)
- ABHD4 (abhydrolase domain containing 4, N-acyl phospholipase B)
- TXNIP (thioredoxin interacting protein)
- KLHDC2 (kelch domain containing 2)
- EGFR (epidermal growth factor receptor)
- GSDMB (gasdermin B)
- HECA (HECA ribonucleoprotein granule regulator)
- IRS2 (insulin receptor substrate 2)
- DST (dystonin)
- TMEM50A (transmembrane protein 50A)
- KIF14 (kinesin family member 14)
- CCDC28A (coiled-coil domain containing 28A)

Decreased expression (46):
- ADRB2 (adrenoceptor beta 2)
- AK2 (adenylate kinase 2)
- AKR1C1 (aldo-keto reductase family 1 member C1)
- AKR1C2 (aldo-keto reductase family 1 member C2)
- AKR1C3 (aldo-keto reductase family 1 member C3)
- ALDH18A1 (aldehyde dehydrogenase 18 family member A1)
- ANOS1 (anosmin 1)
- ASPH (aspartate beta-hydroxylase)
- BAD (BCL2 associated agonist of cell death)
- BZW2 (basic leucine zipper and W2 domains 2)
- C8orf33 (chromosome 8 open reading frame 33)
- CA2 (carbonic anhydrase 2)
- CAV2 (caveolin 2)
- CD36 (CD36 molecule (CD36 blood group))
- CDC25A (cell division cycle 25A)
- CDK4 (cyclin dependent kinase 4)
- COX7A1 (cytochrome c oxidase subunit 7A1)
- CSE1L (chromosome segregation 1 like)
- DCTPP1 (dCTP pyrophosphatase 1)
- DTL (denticleless E3 ubiquitin protein ligase adapter)
- EIF5A (eukaryotic translation initiation factor 5A)
- ENO1 (enolase 1)
- FLRT3 (fibronectin leucine rich transmembrane protein 3)
- LIMCH1 (LIM and calponin homology domains 1)
- MCM3 (minichromosome maintenance complex component 3)
- MCM6 (minichromosome maintenance complex component 6)
- MFAP5 (microfibril associated protein 5)
- MYBL2 (MYB proto-oncogene like 2)
- NME1 (NME/NM23 nucleoside diphosphate kinase 1)
- NME4 (NME/NM23 nucleoside diphosphate kinase 4)
- NOLC1 (nucleolar and coiled-body phosphoprotein 1)
- PAICS (phosphoribosylaminoimidazole carboxylase and phosphoribosylaminoimidazolesuccinocarboxamide synthase)
- PFN2 (profilin 2)
- PGM1 (phosphoglucomutase 1)
- PLAGL1 (PLAG1 like zinc finger 1)
- PNP (purine nucleoside phosphorylase)
- PPIF (peptidylprolyl isomerase F)
- PPP1R3C (protein phosphatase 1 regulatory subunit 3C)
- RBM3 (RNA binding motif protein 3)
- RNASE1 (ribonuclease A family member 1, pancreatic)
- SET (SET nuclear proto-oncogene)
- SGCB (sarcoglycan beta)
- SNRNP25 (small nuclear ribonucleoprotein U11/U12 subunit 25)
- STC2 (stanniocalcin 2)
- TLCD3A (TLC domain containing 3A)
- TYMS (thymidylate synthetase)
